# BRD-A79768653_sirolimus_LNCAP_24_h_3.33_um

Organism: Homo sapiens
Source: Harmonizome dataset LINCS L1000 CMAP Signatures of Differentially Expressed Genes for Small Molecules
Set type: small molecule perturbation
Association: gene-small molecule associations by differential expression of gene following small molecule perturbation
Measurement: gene expression by L1000 assay

Increased expression (37):
LAMA3, COMT, RELB, SH3BGRL, TLE1, ZMIZ1, TM9SF3, MTSS1, TBX3, TPSAB1, FGFR3, ALDH1A3, KCNMA1, CORO1A, FBN2, ALDH3A2, CCDC92, CLU, IGFBP3, SPOCK1, JAG1, CLCA2, PLCB1, RAB5B, CD9,
HBB, PBX1, PDGFC, WWP1, BASP1, STK26, H2AC25, CST3, 1060P11.3, CCN2, PRKCH, KDM4B

Decreased expression (62):
- PRC1 (protein regulator of cytokinesis 1)
- IGL (immunoglobulin lambda locus)
- AURKB (aurora kinase B)
- BIRC5 (baculoviral IAP repeat containing 5)
- UBE2C (ubiquitin conjugating enzyme E2 C)
- EBP (EBP cholestenol delta-isomerase)
- CDK2 (cyclin dependent kinase 2)
- SLC7A5 (solute carrier family 7 member 5)
- TFRC (transferrin receptor)
- PRPF4 (pre-mRNA splicing tri-snRNP complex factor PRPF4)
- FEN1 (flap structure-specific endonuclease 1)
- RGS1 (regulator of G protein signaling 1)
- CLIC4 (CLIC family member 4)
- PLS1 (plastin 1)
- MTHFD2 (methylenetetrahydrofolate dehydrogenase (NADP+ dependent) 2, methenyltetrahydrofolate cyclohydrolase)
- RHOBTB3 (Rho related BTB domain containing 3)
- NCAPG2 (non-SMC condensin II complex subunit G2)
- STMN2 (stathmin 2)
- PCK2 (phosphoenolpyruvate carboxykinase 2, mitochondrial)
- ASNS (asparagine synthetase (glutamine-hydrolyzing))
- GUSBP11 (GUSB pseudogene 11)
- IGKV1-5 (immunoglobulin kappa variable 1-5)
- TPX2 (TPX2 microtubule nucleation factor)
- IGLV2-23 (immunoglobulin lambda variable 2-23)
- RBBP8 (RB binding protein 8, endonuclease)
- NUSAP1 (nucleolar and spindle associated protein 1)
- RFC2 (replication factor C subunit 2)
- CA2 (carbonic anhydrase 2)
- ATAD2 (ATPase family AAA domain containing 2)
- DDIT4 (DNA damage inducible transcript 4)
- RPL39L (ribosomal protein L39 like)
- CHI3L1 (chitinase 3 like 1)
- MCM6 (minichromosome maintenance complex component 6)
- CCNE2 (cyclin E2)
- ASS1 (argininosuccinate synthase 1)
- UCHL1 (ubiquitin C-terminal hydrolase L1)
- ENOPH1 (enolase-phosphatase 1)
- PCLAF (PCNA clamp associated factor)
- TYMS (thymidylate synthetase)
- RRM2 (ribonucleotide reductase regulatory subunit M2)
- PSAT1 (phosphoserine aminotransferase 1)
- HILPDA (hypoxia inducible lipid droplet associated)
- SLC7A11 (solute carrier family 7 member 11)
- CDC6 (cell division cycle 6)
- CCNA2 (cyclin A2)
- SLPI (secretory leukocyte peptidase inhibitor)
- IGLJ3 (immunoglobulin lambda joining 3)
- IFRD1 (interferon related developmental regulator 1)
- EIF4EBP1 (eukaryotic translation initiation factor 4E binding protein 1)
- RGCC (regulator of cell cycle)
- PLK1 (polo like kinase 1)
- CDC25B (cell division cycle 25B)
- LUM (lumican)
- MCM3 (minichromosome maintenance complex component 3)
- CDC20 (cell division cycle 20)
- E2F2 (E2F transcription factor 2)
- H2AX (H2A.X variant histone)
- IGHM (immunoglobulin heavy constant mu)
- PMAIP1 (phorbol-12-myristate-13-acetate-induced protein 1)
- CHAC1 (ChaC glutathione specific gamma-glutamylcyclotransferase 1)
- DEPTOR (DEP domain containing MTOR interacting protein)
- IARS1 (isoleucyl-tRNA synthetase 1)
